Organism: Homo sapiens
Source: Enrichr library RummaGEO DrugPerturbations 2025
Set type: genes differentially expressed after treatment with a drug or compound
Resource: https://rummageo.com/

Up-regulated or higher (1083):
AACS, AAK1, ABCA3, ABCB1, ABCB9, ABCC1, ABLIM1, ABR, ACHE, ACTN4, ACVR1B, ADAP2, ADCYAP1R1, ADGRE2, ADGRG6, ADGRL2, ADGRV1, ADIRF, ADNP2, ADRB1, AFDN, AGR2, AHNAK2, AIF1L, AKAP1,
AKAP12, AKR1E2, AKT2, ALDH1A3, ALDH1L2, ALDOC, ALMS1, AMIGO1, ANGPTL4, ANKRD6, ANO5, AP1S3, APBB1, APLP2, APOE, APOOL, AQR, AREG, AREL1, ARFGEF3, ARHGAP19, ARHGAP26, ARHGAP27, ARHGAP29, ARHGAP32,
ARHGAP4, ARHGAP44, ARHGEF11, ARHGEF12, ARHGEF5, ARHGEF6, ARID3B, ARL6IP1, ARMCX5, ASAP2, ASCC1, ASPM, ASPNAT, ASRGL1, ASXL1, ASXL2, ATE1, ATF5, ATF7IP2, ATP11A, ATP1B2, ATP2B3, ATP8B3, ATP9B, ATRNL1,
ATXN2, B3GNT7, B4GALNT3, B4GALT6, BAHD1, BAIAP2L1, BAIAP3, BARX2, BAZ1B, BAZ2A, BBS5, BCOR, BCORL1, BEX2, BEX5, BHLHE40, BHLHE41, BICDL1, BMP5, BMP6, BMP8A, BMP8B, BMPR2, BRI3BP, BRWD3,
BTN1A1, BUB1B, C19orf33, C1orf115, C1orf226, C1QL4, C2orf69, C8orf88, CA2, CA8, CABLES2, CACHD1, CACNA1D, CACNA1G, CACNA2D1, CACNG4, CACNG7, CACNG8, CASC3, CASK, CASZ1, CBL, CBLN2, CCDC125, CCDC6,
CCDC68, CCDC74A, CCDC85C, CCDC88A, CCDC88C, CCDC92, CCL5, CCND1, CCND2, CCNJ, CCNYL1, CD164, CD40, CD83, CDC42BPB, CDC42BPG, CDCA8, CDCP1, CDH18, CDIN1, CDK13, CDKN2C, CDON, CECR2, CENPE,
CENPF, CENPI, CENPV, CEP15, CEP164, CEP295, CEP55, CERS6, CES1, CFAP20DC, CFAP46, CGAS, CGREF1, CHD6, CHD7, CHD8, CHDH, CHKA, CHMP4C, CHRNA3, CHRNB2, CHST11, CIB2, CKB, CLCN4,
CLCN5, CLDN1, CLDN11, CLDN23, CLDN4, CLDN7, CLIP1, CLMN, CLPTM1L, CLSTN1, CMIP, CMTM7, CNKSR3, CNNM2, COBL, COL11A1, COL1A1, COL4A5, COL5A3, COL8A2, COX6B2, COXFA4L3, CPM, CPT1A, CRABP2,
CRACR2B, CRY1, CRYBG1, CS, CSPG4, CTSC, CTSV, CTTN, CWF19L1, CXADR, CYB5R2, CYP1B1, CYP26B1, CYP4F22, DACT2, DCHS1, DDAH1, DDX24, DDX43, DDX56, DENND5B, DEPDC7, DGAT2, DGKE, DHDDS,
DICER1, DKK1, DLX3, DLX4, DNAH3, DNAJA4, DNAJC9, DOC2B, DPP3, DPYSL5, DRAXIN, DSG2, DSPP, DYRK1B, ECE1, ECH1, EDN1, EEIG1, EEPD1, EFHD1, EFNA5, EFNB2, EFNB3, EFR3B, EGFLAM,
EHBP1L1, EHD4, EID2, EID2B, EID3, EIF3A, EIF3K, EIF4G1, EIF4G2, EIF4G3, EIF5A2, ELF3, ELL3, ELMOD1, ELOA, ELOVL2, ELOVL7, EMB, EML2, EML4, EML6, ENOSF1, ENPP1, ENPP4, ENPP5,
ENTPD3, EOMES, EPB41L2, EPB41L4B, EPB41L5, EPCAM, EPHA10, EPHA7, EPHB4, EPOP, EPS8L2, ERCC6L, ERLIN1, ERVMER34-1, ESAM, ESPL1, ESRP2, ETV1, EZR, F11R, F2RL1, F8A1, FAHD2B, FAM135A, FAM168A,
FAM169A, FAM171B, FAM174B, FAM184A, FAM222A, FAM222B, FAM241A, FAM81A, FARP2, FAT1, FBL, FBLN1, FBXO10, FBXO17, FBXO2, FBXO27, FBXO6, FGFR2, FGFR3, FGFR4, FHIP1B, FIGN, FLG, FLT4, FLVCR2,
FMNL3, FNBP1, FNDC1, FNDC5, FOXA2, FOXK2, FOXO3, FREM2, FRMD5, FRMPD1, FRRS1L, FUOM, FURIN, FUT4, FYN, FZD4, FZD5, FZD6, FZR1, GAB2, GABRB2, GABRD, GALC, GALM, GALNT6,
GAREM2, GAS2L3, GATA2, GATA5, GATM, GBA2, GCN1, GDF11, GDI1, GGA2, GJA3, GJB2, GLB1L2, GLCCI1, GLDC, GNE, GNG5, GNG7, GOLGA7B, GPC4, GPHN, GPR137B, GPR157, GPR160, GPRASP1,
GPRASP2, GPRIN1, GRHL1, GRHL3, GRK5, GSPT2, GSTO2, GUCY1B1, H2BC12, HAP1, HAPLN3, HELLS, HES2, HEYL, HID1, HIF1AN, HIVEP2, HLA-DQB2, HMGA2, HMGB3, HMX3, HNRNPF, HOXA1, HOXB13, HOXB3,
HOXB4, HOXB7, HOXB9, HOXC12, HPCAL4, HS6ST2, HSD17B12, HSPA2, HSPA4L, HTATSF1, HYLS1, ICAM1, IFFO2, IGF1R, IGF2, IGFBPL1, IGSF11, IL17RB, IL18, INA, INHBB, INPP5A, INPP5F, INTS3, IPO7,
IPO8, IQCE, IQGAP1, IQSEC1, IQSEC2, IRAK1BP1, IRAK3, IRF6, ITGA2, ITGA6, ITGB4, ITGB5, ITIH5, ITPR3, ITPRIPL1, IVNS1ABP, JAG2, JAK1, JAM3, JUP, KCNC3, KCNH8, KCNK6, KCNQ2, KCNQ5,
KDM6A, KDR, KHDRBS3, KIAA1549, KIAA1549L, KIAA1671, KIDINS220, KIF11, KIF17, KIF20B, KIF3C, KIF4A, KIRREL2, KLC3, KLF11, KLHL4, KNDC1, KNL1, KRT18, KRT8, L1CAM, LACTB2, LAMA1, LAMA5, LAMC2,
LAMP3, LARP1, LCOR, LDLRAD3, LEMD3, LETM1, LFNG, LIMA1, LIPG, LMTK1, LMX1B, LONRF2, LOXL4, LPAR3, LRCH2, LRP11, LRRC15, LRRC20, LRRC3, LRRC32, LRRC8B, LSR, LTBP1, LTBP3, LYNX1,
LYSMD4, LZTS1, MALL, MAML3, MAN1A1, MANSC1, MAP3K10, MAP3K9, MAP7, MAP7D2, MAP9, MARCHF8, MARVELD2, MCM6, MCRIP1, MCTP1, MDC1, MECP2, MED12, MED12L, MED13L, MED29, MEF2C, MEIS2, MERTK,
METAP1, MFAP2, MFAP3L, MFGE8, MGA, MGAT4A, MICAL1, MICB, MID2, MINPP1, MISP, MLXIP, MMP16, MPV17L, MRPS34, MRTFB, MST1R, MT1E, MTARC1, MTHFR, MTOR, MTSS1, MUC3B, MXRA5, MYADM,
MYBL2, MYEF2, MYEOV, MYH10, MYH14, MYL9, MYO1B, MYO5A, MYO5C, MYO6, MYORG, MYPN, MYRF, NAB1, NACAD, NALF2, NAP1L5, NAPRT, NCAM1, NCAN, NCAPD3, NCAPG, NCCRP1, NCEH1, NCKAP1,
NCOA1, NDNF, NDUFA2, NDUFV3, NEBL, NEFH, NELL2, NES, NETO2, NFASC, NFATC1, NFATC2, NFE2L1, NFIA, NFRKB, NGEF, NHLRC2, NHSL3, NID1, NIN, NKRF, NLRP5, NOLC1, NOMO1, NOMO3,
NOS1AP, NOTCH3, NOVA2, NPAS2, NR2F2, NR5A2, NRARP, NRIP3, NRXN2, NSD2, NSMCE4A, NT5E, NTN1, NUP210, NUP98, OCLN, OCRL, ODF2L, OGDHL, OLFML2A, ONECUT3, OOEP, OPHN1, OPLAH, OPRL1,
OSTM1, OTUB2, OXTR, P4HA3, PABIR2, PABPC4, PACSIN1, PADI2, PAF1, PAIP2B, PAK4, PALD1, PAQR5, PARD3, PARD6G, PARG, PARP16, PBX3, PCDH10, PCDH20, PCDH7, PCDH9, PCDHA12, PCDHAC2, PCDHB16,
PCDHB6, PCDHB8, PCDHGB7, PCOLCE2, PCSK6, PDCD11, PDE10A, PDE3B, PDGFB, PDLIM1, PDZD8, PER3, PERP, PGAP2, PGF, PGM2L1, PHF12, PHF3, PHF8, PHKA1, PHRF1, PIGO, PIK3AP1, PIK3CB, PIP4K2C,
PKN2, PKP4, PLAC8, PLAGL1, PLAGL2, PLBD1, PLCE1, PLCXD1, PLEKHA1, PLEKHB1, PLEKHG1, PLEKHG2, PLEKHG3, PLEKHG6, PLEKHH2, PLS1, PLTP, PLXNA1, PLXNA3, PLXND1, PODXL, PODXL2, POGZ, POLE, POLR2A,
POLR2D, POLR3A, POM121, POM121C, POU3F3, PPARG, PPFIA1, PPFIBP2, PPL, PPM1L, PPP1R13B, PPP1R16B, PPP1R1B, PPP1R9B, PPP2R2C, PRAME, PRDM2, PRG2, PRKAA2, PRKAR2A, PRKCG, PRKCH, PRKCZ, PROS1, PRR13,
PRRC2A, PRRC2B, PRSS12, PRXL2A, PSMC4, PTCHD3, PTEN, PTGER4, PTGES2, PTGR3, PTPN12, PTPN14, PTPN3, PTPN6, PTPRH, PUM1, QNG1, QPCT, QSER1, R3HDM2, RAB11FIP1, RAB37, RAB3B, RAB3D, RAB3IP,
RAB4A, RAB6B, RAD50, RADX, RAP1GAP2, RAPGEF5, RASGEF1A, RASGRF2, RASSF8, RBM3, RBM38, RCOR1, RCOR2, RDH13, RERE, RET, REV3L, REXO2, RFPL4A, RGMA, RGPD1, RGPD8, RHBDD1, RHOF, RHOU,
RHPN2, RIMKLA, RIMS4, RIOX1, RMND5A, RNF128, RNF157, RNF182, RNF38, RNF43, ROBO1, ROCK2, RORA, RPP25, RPS16, RRAGD, RREB1, RRM2, RSPH4A, RTF1, RTKN2, RTL5, RYR1, S100A4, SACK1G,
SALL2, SAMD4B, SBF2, SBK1, SCARB1, SCD, SCIN, SCML2, SCN8A, SDK1, SDR16C5, SEC16A, SEC63, SEMA4B, SEMA4G, SEMA6A, SEMA6C, SENP2, SERPINB1, SERPINB9, SESN3, SFXN2, SGO2, SGPL1, SH3BGRL2,
SHTN1, SIGIRR, SIK2, SIPA1L3, SIRT1, SIRT2, SKAP2, SKI, SKIDA1, SLAIN1, SLC12A6, SLC12A7, SLC16A10, SLC17A7, SLC19A3, SLC1A2, SLC25A4, SLC27A2, SLC29A1, SLC30A2, SLC35E3, SLC35F3, SLC35G1, SLC38A4, SLC40A1,
SLC4A8, SLC52A3, SLC66A2, SLC6A15, SLC6A17, SLC6A8, SLC7A10, SLC9A2, SLC9A7, SLFN11, SLFN12, SLFN13, SLIT3, SLITRK6, SLK, SLX4, SMAP1, SMC1A, SMIM10L2B, SNRPN, SNX10, SORBS1, SORL1, SOWAHB, SOWAHC,
SOX9, SPAG5, SPATS2L, SPINT2, SPNS2, SPPL2A, SPPL3, SPRED2, SPRING1, SPRY4, SREBF1, SRGAP1, SSPN, SSX2IP, ST8SIA4, STAC2, STIM1, STK26, STK33, STN1, STOX1, STOX2, STPG1, STRBP, STXBP2,
STXBP5, SUFU, SUN1, SUPT5H, SVIL, SWAP70, SYN2, SYNCRIP, SYNM, SYT1, SYT12, SYT7, SYT9, TACC2, TACC3, TAFAZZIN, TANC2, TAOK2, TBC1D12, TBX18, TC2N, TCEA3, TCF12, TCF7L1, TCF7L2,
TCTN2, TENT5B, TES, TESC, TEX15, TFCP2L1, TGM2, TGOLN2, THAP12, THSD4, THSD7A, TICRR, TIMM50, TLE3, TLL2, TM9SF4, TMC4, TMC5, TMCC1, TMEM131, TMEM144, TMEM179, TMEM185B, TMEM25, TMEM26,
TMEM41A, TMEM92, TMEM98, TMPRSS2, TNFAIP2, TNFRSF11A, TNFRSF1B, TNIK, TNNI3, TOMM5, TOPBP1, TOR4A, TP53BP1, TPD52, TPD52L1, TPPP, TPX2, TRERF1, TRIM24, TRIM28, TRIM59, TRIM6-TRIM34, TRIP11, TRIP12, TRPS1,
TRPV2, TSHZ1, TSPAN13, TSPAN15, TSPAN18, TSPAN33, TSPYL1, TSPYL2, TSPYL5, TTC27, TTC28, TTC39A, TTC7B, TTK, TTL, TUBB2B, TUBGCP2, TXNL4A, UBA2, UBAP2, UBASH3B, UBE2D4, UBE2E2, UBE2R2, UBE4A,
UBN1, UGT8, ULK2, UNC13B, UNC5C, UPK1B, USF3, USP11, USP2, USP54, USP9X, UTRN, UVSSA, VAMP8, VARS2, VCL, VMA21, VPS18, VPS35L, VSIR, WASF1, WASHC2C, WBP1L, WDR44, WDR62,
WEE1, WLS, WNK1, WNK2, WNT2B, WNT7B, WT1, XIAP, XKR7, XKR8, XKRX, YAP1, YBX2, YLPM1, YWHAQ, ZBED5, ZBTB10, ZBTB24, ZBTB44, ZBTB5, ZCCHC12, ZDHHC14, ZDHHC21, ZDHHC23, ZDHHC4,
ZDHHC9, ZFAND4, ZFP36, ZFP92, ZMYM3, ZNF106, ZNF107, ZNF146, ZNF185, ZNF215, ZNF229, ZNF236, ZNF268, ZNF318, ZNF331, ZNF354C, ZNF365, ZNF511, ZNF516, ZNF518A, ZNF518B, ZNF525, ZNF546, ZNF585B, ZNF592,
ZNF605, ZNF641, ZNF711, ZNF780A, ZNF780B, ZNHIT6, ZP3, ZSWIM5

Down-regulated or lower (1471):
AAR2 AARS1 AASS ABCB6 ABCC4 ABCG2 ABHD12 ABHD4 ABHD5 ACADVL ACO2 ACOT13 ACSF2 ACSF3 ACTBL2 ACTG1 ADAM12 ADAM22 ADAM9 ADAMTS1 ADAMTS12 ADAMTS2 ADGRA2 ADGRE1 ADH5
ADI1 ADM ADSL AFAP1L1 AGPS AHCYL1 AHR AIFM2 AK2 AK3 AK5 AKR1A1 AKR1B1 AKR1C1 AKR1C3 ALAD ALAS1 ALDH2 ALDH3A1 ALDH3A2 ALDH3B1 ALDH6A1 ALG12 ALG2 ALG5
ALPK1 ALPK2 AMFR AMPD2 AMPH AMZ2 ANGPT1 ANGPTL2 ANKIB1 ANKRD10 ANO10 ANXA1 ANXA2 ANXA5 ANXA6 AP1S2 AP2S1 AP3B2 AP3S2 APOBEC3B APOBEC3C APOBEC3G APOL1 APOL2 APOL3
APPBP2 AREG ARF4 ARFRP1 ARG2 ARHGAP28 ARHGAP42 ARHGAP9 ARHGEF2 ARL14EP ARL4D ARMC9 ARNT2 ARPC2 ARPC4-TTLL3 ARPIN-AP3S2 ARRB2 ARRDC4 ASAH1 ASB5 ASH2L ASMTL ASPHD2 ATF4 ATG12
ATG2B ATL1 ATP10D ATP1A4 ATP5F1A ATP5F1E ATP5IF1 ATP5MC3 ATP5PB ATP5PO ATP6AP2 ATP6V0A1 ATP6V0B ATP6V0D1 ATP6V1B2 ATP6V1E1 ATP8B1 ATXN10 AUP1 AZIN2 B2M BABAM1 BACE2 BAMBI BBS4
BBS7 BCAR3 BCAS2 BCAT1 BCAT2 BCKDHB BCL11B BCL2L13 BDH2 BDNF BECN1 BET1 BEX2 BEX3 BICC1 BID BIN3 BIVM BLVRB BMAL1 BMP1 BMP4 BNIP3L BOD1 BPGM
BRF2 BRIP1 BRIX1 BRK1 BST2 BTBD6 BTN2A2 BTN3A3 C1R C1RL C1S C20orf96 C21orf91 C2CD2 C3 C8orf33 CA12 CAB39L CACNA1C CADM1 CALB2 CALD1 CALHM5 CALR CALU
CAMLG CANX CAPZA1 CASP4 CBR1 CBR3 CCAR2 CCDC25 CCDC3 CCDC47 CCDC69 CCDC71L CCDC80 CCNB1IP1 CCNH CCT5 CCT8 CD163L1 CD1D CD274 CD44 CD82 CD99 CDC27 CDC42EP3
CDC42SE1 CDH11 CDH13 CDH2 CDH6 CDK5 CDKN1B CDKN2B CDPF1 CDR2 CEBPB CEMIP CENPT CERCAM CERK CERS2 CES2 CFDP1 CFH CHMP1B CHMP7 CIRBP CIRSR CITED2 CLCC1
CLDND1 CLIC4 CLMP CLN5 CLSTN2 CLU CMBL CNN3 CNOT7 CNPPD1 CNRIP1 CNTLN COA3 COASY COG3 COG4 COL12A1 COL16A1 COL1A2 COL4A1 COL4A2 COL5A1 COL6A1 COL6A2 COL6A3
COL7A1 COL8A1 COLEC12 COMMD5 COMMD6 COMMD7 COMT COPA COPE COPS3 COPS7A COPS8 COPZ2 COQ4 COQ8B COTL1 COX4I1 CPE CPNE1 CPQ CPT1C CPZ CRCP CREG1 CRELD2
CRISPLD2 CRK CRMP1 CRNKL1 CROT CRTAP CRYZL1 CSDE1 CSF1 CSRP1 CST3 CTDSPL CTNNA1 CTNNBL1 CTSA CTSB CTSF CTSL CTSS CTTNBP2NL CUL4A CUTA CXCL12 CYB561A3 CYB5D2
CYB5R1 CYBRD1 CYLD CYP4F11 CYP4V2 CYRIA CYTH2 DAAM2 DAB2 DAGLB DBT DCBLD2 DCTN6 DCUN1D2 DDA1 DDIT4 DDR2 DDRGK1 DDX27 DEDD2 DELE1 DERL2 DGCR6L DHPS DHX34
DHX35 DHX40 DIPK1A DKK3 DLC1 DLGAP3 DNAJA2 DNAJA3 DNAJB4 DNAJB6 DNAJB9 DNAJC3 DNAJC30 DNAJC7 DNAL4 DNTTIP1 DOCK10 DOK4 DOK7 DPH5 DPM3 DPYD DPYSL3 DRAM2 DRC9
DSE DSTN DTD1 DUSP10 DUSP12 DUSP14 DUSP3 DUSP4 DYM ECM1 ECSIT EDIL3 EEF1A1 EEF1G EEF2 EFEMP2 EFTUD2 EHD2 EIF1 EIF2A EIF2B3 EIF2D EIF2S2 EIF2S3 EIF3D
EIF3E EIF3G EIF3H EIF3L EIF4A1 EIF4A2 EIF4E3 EIF4EBP1 EIF5AL1 EIF6 ELL2 ELOF1 ELP3 EMC3 EMP1 ENO2 ENPP2 EPAS1 EPHA4 EPHX1 EPS8 ERAP2 ERGIC3 ERI1 ERI3
ERLIN2 ERP29 ESD ETFB ETHE1 ETS1 EVA1A EVI2A EXT1 EYA4 F2RL2 F3 FADS2 FAM107B FAM167A FAM20C FAM32A FAM47E-STBD1 FASTK FBLIM1 FBN1 FBXL3 FBXL7 FBXO16 FBXO25
FBXO32 FBXO7 FDFT1 FGF13 FHL2 FHOD1 FILIP1L FIS1 FKBP1A FKBP7 FLOT1 FN1 FNDC3A FNTA FOSL1 FOXF1 FRMD6 FRY FSTL1 FTH1 FTL FTO FUS G0S2 G6PC3
GAA GABARAP GABARAPL1 GABARAPL2 GABRA2 GABRB3 GABRE GADD45A GADD45B GALNT9 GANAB GAPDH GART GAS6 GATAD1 GATD3 GBE1 GBP1 GBP2 GCAT GCLC GCLM GDAP1 GDF15 GDI2
GDNF GET3 GFER GFM2 GFRA1 GGT5 GGT7 GJA1 GK GLB1 GLDN GLG1 GLIPR1 GLIS3 GLRX GLS2 GMFG GMNN GNA13 GNAI3 GNG11 GNG2 GNL3 GOLGA7 GORASP1
GORASP2 GOSR2 GOT2 GPAT4 GPCPD1 GPNMB GPR108 GPR176 GPR39 GPR75-ASB3 GPT2 GPX1 GPX3 GPX8 GRAMD2B GRN GSDMD GSDME GSR GSTM3 GSTP1 GTF2E2 GTF2F2 GTF3A GTPBP10
GZF1 H1-2 H4C15 HBP1 HDAC5 HDGFL3 HEBP1 HECTD3 HECW1 HERPUD1 HEXB HEY1 HIBADH HIF1A HINT1 HLA-A HLA-B HLA-C HLA-DMA HLA-DPA1 HLA-DRA HLA-DRB1 HLA-DRB3 HLA-DRB5 HLA-E
HMBS HMG20B HMOX1 HOOK2 HSBP1 HSCB HSP90AA1 HSP90B1 HSPA5 HSPA8 HSPA9 HSPH1 HYCC1 IARS1 IER5 IFFO1 IFI16 IFI44 IFI6 IFNGR1 IFNGR2 IFRD1 IFT20 IFT52 IFT70A
IGFBP2 IGFBP3 IGFBP5 IGFBP6 IGFBP7 IKBKB IKBKE IL10RB IL17RA IL21R IL6ST IL7 IL7R ING3 ING4 INTS10 INTS9 IPO13 IPO5 IRF1 IRX1 ITFG1 ITGA1 ITGA11 ITGA4
ITGA8 ITGAX ITGB3 ITGBL1 ITM2B ITM2C JDP2 JUN KANSL2 KARS1 KATNB1 KCNE4 KCTD12 KCTD20 KCTD9 KDELR3 KDM5D KEAP1 KIAA1191 KIAA1217 KIF13B KIFC3 KIRREL1 KIT KIZ
KRIT1 KRT81 KRT86 KYNU LACTB LAMA4 LAMB1 LAMB3 LAPTM5 LARGE1 LARP6 LASP1 LAYN LDHB LDOC1 LEPROT LEPROTL1 LGALS1 LGALS3 LGALS3BP LIMCH1 LIMS1 LITAF LMAN2 LMO7
LMOD1 LNPK LOC102724560 LONP1 LOX LOXL2 LPAR1 LRP12 LRRC41 LRRC8D LSM1 LSM7 LTAP1 LTBR LTK LURAP1L LYPD1 LYPD6 LYPD6B LZTR1 LZTS1 MACIR MACROH2A1 MAFB MAFF
MAFG MAK16 MAN2B1 MANBAL MANF MAP1LC3B MAP3K14 MAP3K20 MAP4K4 MARCKS MASP1 MATCAP1 MATN2 MBNL2 MCF2L MCFD2 MDK MEAK7 MECOM MED10 MED31 MED4 MED8 METAP2 MGLL
MGST1 MGST3 MICU2 MID1IP1 MIMS2 MITF MKKS MKRN2 MLLT11 MLXIPL MMP12 MMP14 MMP2 MOB3C MOCS1 MPDU1 MPLKIP MPST MPZL1 MRC2 MRNIP MRPL13 MRPL32 MRPL37 MRPL40
MRPL45 MRPL46 MRPL51 MRPL57 MRPL9 MRPS24 MRPS27 MRPS33 MRPS6 MSN MT1X MTAP MTERF1 MTHFD2 MTSS2 MTUS1 MTX1 MXRA7 MYC MYCBP2 MYD88 MYDGF MYLK MYOF NAA20
NAA38 NAAA NABP1 NAGLU NAMPT NANS NAT9 NAXD NBR1 NCAPH2 NDRG1 NDRG3 NDUFA6 NDUFB9 NECTIN3 NEDD4L NEDD9 NEIL3 NFE2L2 NFIL3 NFU1 NGLY1 NIBAN1 NIP7 NIT1
NKIRAS2 NKX3-1 NLRP1 NMT1 NOA1 NOB1 NOL3 NOP53 NOSIP NPM1 NPRL2 NQO1 NQO2 NR1H2 NR3C1 NRG1 NRN1 NSA2 NSFL1C NUCB2 NUDT18 NUDT21 NUDT6 NUP88 NUTF2
NXN NXT1 OAT OAZ1 OBSL1 OGFOD1 OLA1 OLFM1 OLFML2B OLR1 OPN3 OPTN OR6C74 OS9 OSBPL3 OSER1 OSGIN1 OSMR OSTC OVCA2 P2RX7 P3H1 P3H2 P3H3 P4HA2
PACC1 PACSIN2 PAG1 PALLD PALM2AKAP2 PAMR1 PANK2 PAPSS1 PAPSS2 PARP12 PARP4 PARVA PCBP3 PCCA PCDH18 PCDHB14 PCDHB16 PCED1A PCID2 PCK2 PCM1 PCOLCE PDE4DIP PDGFD PDGFRB
PDGFRL PDHA1 PDHB PDIA3 PDIA4 PDLIM2 PDRG1 PEA15 PEG10 PES1 PEX5 PFDN2 PFKFB3 PFKL PGK1 PGLS PHB2 PHC2 PHF1 PHF5A PHGDH PHKB PHLDA1 PHLDB2 PHTF1
PIGT PIGU PIH1D1 PINK1 PINX1 PIR PISD PITPNB PKM PLA2G4A PLAA PLAAT4 PLAT PLAU PLAUR PLCB4 PLCD1 PLD3 PLEKHA2 PLEKHA3 PLEKHA4 PLEKHA6 PLGRKT PLIN2 PLK2
PLK3 PLOD2 PLPBP PLPP1 PLPP5 PLPP6 PLPPR4 PLRG1 PLSCR1 PLSCR4 PM20D1 PMAIP1 PMM1 PNKD PNPLA3 POLD2 POLDIP3 POLG2 POLR1D POLR2F POLR3C POLR3D POTEF PPARGC1A PPIB
PPIF PPP1R15A PPP2CB PPP2R1A PPP2R2B PPP3CA PRCP PRDX1 PRDX2 PRDX5 PRICKLE2 PRKAR2B PRKRA PRMT1 PRNP PROC PRPS2 PRPSAP2 PRR5L PRTFDC1 PRUNE2 PSAT1 PSG4 PSMA1 PSMA5
PSMA7 PSMB3 PSMB4 PSMB6 PSMB7 PSMB8 PSMC2 PSMC3 PSMC5 PSMD14 PSMD4 PSMD6 PSME3IP1 PSMF1 PTDSS1 PTGFR PTGFRN PTGR1 PTMA PTMS PTN PTPN1 PTPRG PTPRK PTPRM
PTPRN PTTG1IP PTX3 PVR PXDN PXK PXMP2 PYGL PYROXD2 R3HCC1 RAB13 RAB24 RAB31 RAB5C RAB5IF RAB9A RABAC1 RABL2B RAC2 RACK1 RAI14 RALA RALGAPA2 RANBP1 RANGRF
RAP1A RARB RASSF1 RASSF2 RASSF4 RBBP7 RBCK1 RBFOX2 RBL2 RBM48 RBX1 RCL1 RCN1 REEP4 RFTN1 RGS2 RGS3 RHEB RHOA RHOBTB2 RHOBTB3 RHOC RIC1 RIN2 RNASE3
RNF114 RNF150 RNF170 RNF185 RNF24 ROMO1 RPL10A RPL11 RPL13A RPL14 RPL15 RPL17-C18orf32 RPL18 RPL18A RPL19 RPL21 RPL23 RPL26 RPL27 RPL29 RPL3 RPL30 RPL31 RPL32 RPL34
RPL35 RPL35A RPL36 RPL37 RPL37A RPL39 RPL4 RPL41 RPL5 RPL6 RPL7 RPL7A RPL8 RPL9 RPN2 RPS10 RPS11 RPS13 RPS14 RPS15A RPS17 RPS18 RPS19 RPS20 RPS21
RPS23 RPS27 RPS27A RPS27L RPS28 RPS3A RPS6 RPS8 RPS9 RPSA RRAD RRAGA RRAS2 RRP7A RSL1D1 RTCB RTF2 RTL6 RUSF1 RWDD2B S1PR3 SAA2 SAMD9 SAMD9L SAMHD1
SAMM50 SAP18 SARAF SARS1 SCAND1 SCARB2 SCD5 SCUBE1 SDC2 SDC4 SDCBP SEC11A SEC13 SEC14L2 SEC22B SEC24D SEC31A SEC61B SECTM1 SEL1L3 SELENBP1 SELENOF SELENOK SELENOP SEMA3A
SEMA3B SEMA3C SEMA5A SEPTIN4 SERINC3 SERP1 SERPINB8 SERPINE2 SETD7 SF3B3 SGCE SGSM3 SH3BGRL SH3GL1 SHFL SHPK SIKE1 SIPA1L2 SIRT6 SKP1 SLC12A4 SLC12A8 SLC14A1 SLC16A1 SLC16A2
SLC16A4 SLC1A1 SLC1A3 SLC1A5 SLC20A1 SLC20A2 SLC22A4 SLC23A1 SLC25A11 SLC25A36 SLC25A37 SLC25A38 SLC25A46 SLC25A6 SLC27A1 SLC2A1 SLC2A10 SLC2A3 SLC30A7 SLC31A1 SLC33A2 SLC35D1 SLC35H1 SLC38A1 SLC38A2
SLC38A3 SLC39A14 SLC39A7 SLC3A2 SLC43A3 SLC44A3 SLC46A3 SLC6A6 SLC6A9 SLC7A11 SLC7A2 SLC7A5 SLCO2B1 SLFN5 SLPI SMARCA4 SMARCB1 SMARCD3 SMDT1 SMIM10L1 SMIM26 SMIM3 SMOX SMURF2 SMYD3
SNAI2 SNAP25 SNAP29 SNAPC3 SND1 SNRPB SNRPB2 SNRPD3 SNU13 SNX18 SNX29 SNX5 SOCS3 SOCS5 SOD1 SOD2 SORD SP100 SP140L SPARC SPATC1L SPECC1L SPIDR SPOCK1 SPTLC3
SQSTM1 SRD5A1 SRFBP1 SRGN SRI SRPX SRPX2 SRR SRXN1 SSR2 ST13 ST3GAL1 STAMBPL1 STAP2 STARD13 STARD3 STAT1 STC1 STC2 STEAP1 STING1 STK17A STMN3 STON1 STRA6
STX10 STX16 SUCLA2 SULF2 SULT1A1 SUMF2 SUPT20H SUPT4H1 SURF4 SUSD2 SV2A SYNDIG1 SYT14 TACC1 TACR1 TAF9 TALDO1 TANGO2 TAPBPL TAX1BP1 TBC1D10A TBC1D19 TBC1D20 TBC1D22A TBL2
TBX3 TBXAS1 TCAF1 TCF25 TCF7L2 TCTA TENT5A TERF2IP TFAP2A TFAP2C TFPI2 TFRC TGFB2 TGFBI THBS1 THY1 TIGD2 TIMM13 TIMP2 TIMP3 TINAGL1 TKT TLE4 TLR4 TM2D2
TM9SF2 TMBIM1 TMEM100 TMEM101 TMEM106C TMEM109 TMEM130 TMEM14C TMEM161A TMEM167B TMEM192 TMEM198 TMEM208 TMEM230 TMEM243 TMEM37 TMEM45A TMEM50B TMEM52B TMEM59 TMSB10 TMSB4X TMTC1 TNFRSF10B TNFRSF11B
TNFRSF12A TNFRSF1A TNFSF9 TNKS TNPO1 TOM1 TOMM22 TOMM34 TOMM7 TOX4 TPI1 TPM1 TPM2 TPM4 TPMT TPST2 TPT1 TRA2B TRADD TRAM1 TRAM2 TRAP1 TRAPPC6A TRIM16 TRIM35
TRIM38 TRIM4 TRIOBP TRIP6 TRMT2A TRMU TRPC4AP TSC22D1 TSLP TSPAN7 TSPO TSTD1 TTC17 TTC38 TTC8 TTLL12 TUBA1B TUBA1C TUBA4A TUBB TUFT1 TUSC3 TWIST1 TWIST2 TXN2
TXNDC11 TXNIP TXNL1 TXNL4B TXNRD1 U2AF1 UBA52 UBA7 UBAC2 UBB UBC UBE2G2 UBE2L3 UBE2L6 UCHL1 UCHL3 UFD1 UFM1 UGCG UGDH UNC119B UQCC1 UQCR10 UQCR11 UQCRC1
UQCRH UQCRQ URM1 UROD USB1 USP21 USP9Y UST UTP4 VAMP5 VANGL1 VAT1 VAT1L VAV3 VCAM1 VDAC3 VMP1 VPS16 VPS25 VPS28 VPS35 VPS37A VPS50 VSIG2 VTA1
WARS2 WDR1 WDR18 WDR3 WDR48 WIPI1 WNT5A WNT5B XBP1 XPO7 XRCC6 XRN2 XYLT1 YARS1 YBX1 YBX3 YIPF3 YIPF5 YPEL2 YPEL3 YWHAE ZBTB21 ZDHHC2 ZDHHC3 ZEB1
ZFAND2A ZFAND5 ZFP28 ZFP36L1 ZIK1 ZMAT5 ZNF132 ZNF23 ZNF250 ZNF300 ZNF395 ZNF470 ZNF502 ZNF512 ZNF549 ZNF655 ZNHIT1 ZNHIT3 ZRANB2 ZSCAN18 ZSWIM6

Gene list: GSE142210 2 V 7 PANOBINOSTAT HUMAN
Study: GSE142210
